Lansoprazole-600 mg/kg in CMC-Rat-Liver-1d
Rattus norvegicus, Enrichr library DrugMatrix

Set type: genes differentially expressed in rat or human cells and tissues after a compound
Resource: https://ntp.niehs.nih.gov/drugmatrix/

Up-regulated or higher (289):
Abcb6, Abcc2, Acaa1b, Acaa2, Acadl, Acads, Acox2, Acp2, Acsl4, Acsm2, Adh1c, Adh4, Afg3l2, Auh, Ahcy, Ak3, Akr1a1, Akr1c14, Akr7a3, Alas1, Aox1, Apoe, Arap1, Arl6ip5, Asgr1,
Atp5f1c, Atp5f1d, Atp5mc1, Atp5mc2, Atp5mf, Baat, Bag3, Bcap31, Bud23, C10h5orf15, C1qbp, Ca5a, Cavin3, Cbs, Cept1, Ces1c, CES5, Cfl1, Chchd3, Chchd6, Cidea, Cisd1, Cldn3, Cmbl, Commd5,
Cope, Cops4, Coq9, Cox18, Cox5a, Cox7b, Cpt1a, Cpt2, Crat, Creg1, Csad, Cth, Cyb5a, Cyp1a1, Cyp1a2, Cyp2c6, Cyp3a23-3a1, Cyp7a1, Decr1, Dgat2, Dhdds, Dnaja2, Dnajc3, Uox, Dohh,
Dstn, Eif2s1, Eif2s2, Eif4a1, Eif4ebp1, Emc3, Enc1, Enpp2, Ephx1, Ephx2, Ergic1, Etfb, Exosc4, Fabp1, Fabp2, Fmo3, Fmo5, Ftcd, Fth1, Fyttd1, G0s2, G3bp2, Gadd45a, Gars1, Gch1,
Gck, Gclc, Gclm, Gdf15, Gdi2, Glrx3, Gnpnat1, Gpat4, Grpel1, Gspt1, Gsr, Gsta2, Gstm1, Gsta3, Gstp1, Gstt3, Haao, Hacl1, Hadhb, Herpud1, Hikeshi, Hmgcr, Hp, Hpn, Hprt1, Hrg,
Hsd17b10, Hsd17b2, Hsd3b7, Hspa8, Hspb8, Hspe1, Icam1, Ipo4, Irak1, Itm2c, Jagn1, Kdelr1, Kdelr2, Lalba, Lars1, Lgals8, Lsr, Mcrip2, Mdh2, Mgst1, Mif, Mlycd, Mpst, Mrpl14, Mrpl9,
Msmo1, Mtss1, Myh9, Ndfip1, Ndufb10, Ndufs2, Ndufv2, Nedd4, Nfe2l2, Nifk, Ninj1, Nme2, Nob1, Nploc4, Npm1, Nqo1, Nr1i2, Nsdhl, Ntmt1, Nudt4, Nudt7, Orm1, P4hb, Paics, Papolb,
Pbld1, Pdcd6ip, Pdia4, Pef1, Pfdn5, Pgam1, Pgk1, Pgrmc1, Pkdcc, Plin3, Pnpla2, Pold4, Ppcs, Ppp4r3a, Prdx1, Prdx2, Psat1, Psma1, Psma2, Psma4, Psma5, Psmb3, Psmb4, Psmb7, Psmc1,
Psmc2, Psmc4, Psmd12, Psmd13, Psmd2, Psmd3, Psme1, Psme4, Ptgr1, Rack1, Ran, Rbis, Rcl1, Rdh16, Reep6, Retreg1, Retsat, Rexo2, RGD1561181, RGD1563521, RGD1564906, RGD1565157, Rnf139, Rpl10, Rpl10a,
Rpl12, Rpl29, Rpl35a, Rpl39, Rps10, Rps17, Rps3a, Rps5, Rps8, Rpsa, Rreb1, Rsl1d1, Sar1b, Scarb1, Sdf2l1, Selenbp1, Selenof, Sephs2, Serpina3c, Shmt2, Slc22a1, Slc25a10, Slc25a20, Slc27a2, Slc3a2,
Smpd1, Sod2, Sorbs1, Srm, Srxn1, Stap2, Stard10, Stbd1, Sult1a1, Sult2a1, Tbce, Tfam, Tfrc, Timm10, Timm13, Tmed2, Tmed9, Tmem14c, Tmem150a, Tmem205, Tmem223, Tmem41a, Tmem97, Tmt1a, Tpsb2,
Trappc6a, Tsku, Tst, Txn1, Ubqln1, Ugdh, Ugp2, UGT1A6, Ugt2b15, Urod, Vmp1, Yars1, Zfp354a

Down-regulated or lower (311):
A2m, Aadac, Abca8a, Abcb11, Abcc6, Abhd2, Acadm, Acly, Acsl1, Adipor2, Adora3, Adss2, Adtrp, Aif1, Akr1d1, Alb, Alcam, Aldh6a1, Amacr, Amfr, Anapc11, Ang, Apcs, Apoa1, Apoa5,
Apoc1, Arhgef19, Aspg, Atp5f1a, Atp5mc3, Atp6ap2, Atp6v0b, Avpr1a, Banf1, Bkgd, Bsg, Bud31, Bzw1, C13h1orf115, C18h18orf32, C1qa, C1qc, C2, C3, C4bpa, C4bpb, C9, Ca3, Carhsp1, Ccdc126,
Ccl6, Cd1d1, Cd302, Cd74, Cdc42, Cdc50a, Cdh1, Cdo1, Cfi, Chmp5, Cib1, Cideb, Clec4a3, Clec4f, Clp1, Clpx, Cnot8, Comt, Cops9, Cox14, Cp, Cpb2, Cpq, Cr1l, Crem,
Csrp1, Ctdsp1, Ctla2a, Ctsh, Cul3, Cxcl12, Cxxc5, Cyp2a2, Cyp2c11, Cyp2c22, Cyp3a18, Cyp51, Dab2ip, Dapk1, Depp1, Dhtkd1, Dio1, Dlc1, Dnase1l3, Dpys, Dram2, Dynlt3, Eef1b2, Ei24, Eif5,
Esd, Ethe1, F10, Fabp7, Fasn, Fbxo7, Fcna, Fetub, Fgb, Fgf9, Fmo1, Furin, G6pc1, Gbe1, Gc, Gckr, Glod5, Gls2, Glul, Gnmt, Grhpr, Gucy1b2, Gusb, Hadh, Hal,
Hao2, Hibadh, Hmga2, Hmgn1, Hnrnpm, Hsbp1, Hsd17b6, HSD3B, Hspa5, Ibsp, Id2, Id3, Inhbe, Irf7, Isca2, Itih3, Itih4, Kank1, Kcna2, Khk, Pnp, Kmo, Kynu, Lage3, Lamp1,
Lamtor1, Lamtor2, Lcat, Ldha, Ldhal1, Lipc, Lman1, Lmbrd1, LOC100910973, LOC120101643, LOC690768, Lrp1, Lypla1, Maob, Map2k5, Mbl1, Mcee, Memo1, Mgat4b, Mogs, Mpc1, Mpnd, Mrfap1, Mrpl30, Mrpl41,
Mrps16, Mrps5, Mst1, Mtarc1, Mtarc2, Ndufa3, Ndufa5, Ndufb11, Ndufb5, Ndufb8, Nfib, Nnt, Npc2, Nptxr, Nr3c1, Nrep, Oaf, Oas1k, Os9, Otc, Pah, Papss2, Pccb, Pck1, Pecr,
Pemt, Perp, Pgap6, Pigr, Pkig, Pklr, Plaat3, Plac8, Plbd1, Plg, Pnrc1, Popdc2, Ppa1, Ppdpf, Prdx4, Prkd3, Proc, Prodh2, Prph, Psmb10, Psmb9, Pttg1ip, Pxmp2, Pyroxd2, Rarres2,
Rbp1, Rdh11, Rdh7, RGD1309362, RGD1565889, Rida, Rnase4, Rnf128, Rnf19a, Rnls, Rpl23, Rps11, Rps19, Rps20, Rps6, RT1-Da, S100a16, Scn4a, Scp2, Sdc2, Sdhb, Sec11a, Selenop, Serpina10, Serpina11,
Serpina3m, Serpina3n, Serpind1, Serping1, Sert1, Sf3b2, Skap2, Slc19a2, Slc22a7, Slc25a25, Slc25a30, Slc34a2, Slc37a4, Slc39a8, Slc40a1, Slco2b1, Smad5, Smim14, Snrnp25, Sparc, Spp2, Srd5a1, Ssna1, Ssx2ip, St3gal6,
Stac3, Stt3b, SULT1C1, Sult1e1, Sumo3, Sypl1, Tacr1, Tbca, Tgm2, Tmem176a, Tmem183a, Tmem256, Tmem50a, Tmpo, Tpt1, Tram1, Tsc22d1, Ttc13, Tubb4b, Txnip, Tyrobp, Ube2b, Ube2l6, Ubl4a, Unc50,
Urah, Usp18, Uxt, Vkorc1, Vtn, Wfdc2, Yipf1, Zfand6, Zfhx4, Zfp36l1, Zfyve21
